CPC006 HEC108 6H-chemistry 2804-10.0
Homo sapiens, Enrichr library LINCS L1000 Chem Pert

Set type: genes differentially expressed after treatment with a drug or compound
Resource: https://clue.io/

Up-regulated or higher (74):
ABCG1 ADGRG1 ALMS1 APEH ARHGEF16 ARHGEF3 ARPC2 ASAH1 ASIC2 ASRGL1 ATG4B ATXN10 B3GALT4 BATF BSPRY C11orf71 CA12 CACNA1I CALCRL CALU CAT CCL25 CDK10 CENPC CEP57
CEP97 CSK CYP51A1 DDX19A DICER1 DVL1 ECEL1 EI24 EML3 FADS1 FN1 FNBP1 FOXC2 GYG2 HCCS HDC HNF4G HSP90B1 HSPH1 IFNA2 INVS JAKMIP2 LGI1 MNAT1 MOG
MPIG6B MVB12B NOX4 NREP ORC1 PHGDH PLCE1 PLIN3 PTK2B RAD9A RER1 RNF34 SLC27A3 SLC5A6 SMNDC1 SYNGR3 TGFBR2 TMEM109 TRIM13 UBE2C UBQLN2 VWA7 ZNF329 ZNF586

Down-regulated or lower (42):
ACO2, ARAP2, ATP6V1C1, ATP8B2, BLK, CA9, CALM1, CCDC15, CD3E, CEP135, CHD3, CHIC2, CLEC1B, COLGALT2, COPB2, DAXX, DOCK2, DOCK6, DSP, DTNB, ELK4, FAM120A, GPAA1, JMJD6, KIAA0319L,
LINC00574, LINC01565, MAN2B1, MTCL1, NOP14-AS1, NOSIP, NOTCH2, TEAD3, ZNF783, ZNF79, ZNF862, ZNHIT2, ZNHIT6, ZSCAN12, ZSCAN16, ZYX, ZZEF1
